# 14d GFZ

Organism: Rattus norvegicus
Source: Enrichr library TG GATES 2020
Set type: genes differentially expressed in rat or human cells and tissues after a compound
Resource: https://toxico.nibiohn.go.jp/english/

Genes (467):
Ube2c, Plin5, Tkfc, Sorbs1, Pank1, Apcs, Atf5, Ap1s2, Creb3l3, Slc28a2, Acot12, Tcirg1, Abcg2, Atp2b2, Lgals2, Fitm2, Pex19, Phlda3, Hsdl2, Sez6, Clmb, Slc29a1, H6pd, Dnajc3, Chchd6,
Vnn1, Zfp266, Mnd1, Adamts5, Prpsap1, Aqp7, Stk24, Sugct, Prps2, Pkdcc, F5, Fdps, Gja4, Fzd4, Aco1, Hibch, Plin2, Eci2, Acaa2, Abhd16a, Igg-2a, Cyp3a23-3a1, Akr7a3, Ccdc62, Rtp4,
Dbi, Rbbp8, Creld2, Sik2, Crem, Znrf3, Prss32, Pter, Gale, Eci1, Tmem38b, Cxcl13, Zfp68, Mgat4b, Ca14, Ca1, Cds1, Slco1a4, Rasgrp3, Abcd3, Zdhhc2, Serpina7, Hspa5, Acmsd, Acot3,
Hdhd3, Oaf, Isyna1, Slc25a48, Sri, Agpat3, Hspa4l, Nol3, Steap4, Nim1k, Slc66a3, Fyb1, Cxcl12, C8h11orf65, Acadvl, Akr1b7, Mad2l1, Rprm, Pira2, Ubxn8, Ptprj, Gpt2, Trim2, Slc35d2, Epha3,
Col6a3, Spink1, Ero1b, Rhof, Pon3, Sat2, Extl1, Acadl, Slc41a2, Ctf1, Jcad, Gstp3, Kcnj8, Mvk, Gpc4, Acot1, Enpp1, Acacb, Cpt1b, Ppp1r3b, Ctps2, Papss2, Bcl6b, Anxa7, Il33,
Sardh, LOC102550606, Cpt1a, Ca5a, Ptprc, C1S1, L3hypdh, Gm2a, Cyb5b, Tusc3, Igtp, Acadm, Cyp2u1, Dact2, Mme, Cdkn3, Plekhb1, Gde1, Dusp6, Rdh11, Slc27a2, Pttg1, Trim59, Ptprf, Cdk1,
Adh4, Tmem86a, Sesn2, Hmgcl, Smarca2, Pmvk, Obp3, Prodh1, Cd46, Stac3, Hadhb, Ppcs, Bmp8a, Aldh1a7, Hpgd, Ddhd1, Phf19, Cpt2, Tcn2, Nr3c1, Awat1, Gulo, Acot9, Rtn4ip1, Clcn6,
Rbpms, Ednra, Cyp4a1, Acot8, Acot4, Adig, Cyp17a1, Pmm1, R3hdm2, Rmdn2, Dmgdh, Dnajc12, Enc1, Gne, Gstm3, Cidea, Asb5, C8h11orf52, NUDT10, Sec63, Krt23, Fabp7, Mdfic, Fads1, Fgl2,
Lpcat3, Ccno, Smco4, Comtd1, Lrp3, Spmip11, Slc17a3, Adss1, Kcnj15, LOC501038, Cdk2ap2, Cxcl1, Bbs2, Sc5d, Pnisr, Mgll, Prc1, Ccdc77, Acot7, Myo5b, Ptprk, Aig1, Csrp1, Prim1, Tpst1,
Nutf2, Ednrb, Klf11, Gnat3, Abhd1, Gpr108, Angptl4, Adam15, Sptssa, Gpr146, Cyp2j4, Lrp5, Nucb2, Acyp2, Pxmp4, Pla2g4a, Cited2, Kat2b, Acss2, Lgals9, Evi2b, Armc9, Acsm2, Lap3, Epcam,
Fga, Igfals, Gls2, Hlcs, Abcc2, Pth1r, Hmgcs1, RT1-S3, Gatm, Ergic1, Pdia4, Slc22a25, Crot, Cavin2, Tmem163, Tsx, Xpnpep2, Zscan26, Fdft1, Hyal3, Ablim3, Cd163, C5h1orf50, Acsl3, Twnk,
Polg, Hspb1, Decr2, LOC102555635, Acbd4, Atp11c, Cyp4v3, Pgrmc2, Pdcl3, Parvb, Aspg, Ccnb2, Scd, Kng2, Ephx2, Rtn4, Paqr7, Aco2, Spin2b, Gnai3, Magi3, Cdkl2, Aldh1a1, Rtn4rl2, Lin7a,
Vegfb, Pdk4, Irs3, Sorl1, Slc46a1, Slc25a42, Chic1, Aqp9, Hsd17b6, Fndc3b, Hsd17b7, Maf1, Whamm, Gsta3, Slc7a7, Cyp3a18, Rab30, Cacna2d3, Aif1, Slc39a8, Hsd11b1, Ebna1bp2, Fn3k, Nceh1, Mospd2,
Ugp2, Hyou1, Cetn2, Dab1, Mbp, Fzr1, Tsc22d1, Miox, Colq, St3gal1, Tmem14c, Snx21, Pyroxd2, Apom, Cyp4a8, Rnf144a, Sgcb, Ift25, NAIP3, Ehhadh, Slc25a20, Acot2, Prss23, Psmb10, Vwa8,
Me1, Adam22, Hdc, Rapgef4, Serpina4, Wwc2, Gbp7, Mcrip2, Lactb2, Anxa3, Pdgfra, Cklf, Clic2, C2cd2, Arhgef28, Tlcd1, Cyp4a3, Chrna2, Gsdmd, Acad11, Ephx1, Dipk2a, Cyp3a9, Tyro3, Crybg2,
Hyls1, Acat1, Tfrc, Fmo3, Fmo1, Fads2, Slc30a1, Slc4a4, Tceal1, Ctsc, Rph3al, Slc16a10, Apoc4, Impa2, Abtb3, Dixdc1, Mcf2l, Nr1d2, Vcl, Aldh1l2, Psph, Npdc1, Bmf, Nipal2, Pdzph1,
Fgfr2, Cyp51, Plcxd2, Sbspon, Slc22a5, Fgl1, Sh2d4a, Prkaca, Man1a2, Alcam, Pik3ap1, LOC102546784, Manf, Popdc2, Stradb, Wfdc3, Rcan1, Cyp1a2, Hmmr, Cyfip2, Decr1, Nnmt, Timm10b, Tstd3, Crat,
Pex11a, Xdh, Tuba4a, Selenop, Otub2, Ech1, Acat2, Abhd6, Apoa4, Clybl, LOC134484068, Selenow, Hexb, Nbn, Fcna, Adgrl2, Sdf2l1, Slc38a3, Cyp2t1, Clec2d2l2, Cyp2d4, Nat8, Abcc3, Xiap, Zwint,
Myo1b, Tm7sf2, Pradc1, Plcb1, Rasgrp2, Retsat, Eml4, Coq10a, Golm1, Dhrs4, Map4k4, Sdc1, Hadha, Magee1, Map1lc3a, Lrrfip1, Tcea3
